Organism: Homo sapiens
Source: DSigDB
Evidence: expression signature from Connectivity Map microarrays

Up in PC3 cells (1):
TGFB2

Compound: orphenadrine
